Organism: Homo sapiens
Source: Enrichr library LINCS L1000 Chem Pert
Set type: genes differentially expressed after treatment with a drug or compound
Resource: https://clue.io/

Up-regulated or higher (139):
- AAGAB (alpha and gamma adaptin binding protein)
- AASS (aminoadipate-semialdehyde synthase)
- ABCA4 (ATP binding cassette subfamily A member 4)
- ABCB6 (ATP binding cassette subfamily B member 6 (LAN blood group))
- ABHD6 (abhydrolase domain containing 6, acylglycerol lipase)
- ACAD8 (acyl-CoA dehydrogenase family member 8)
- ACTL7A (actin like 7A)
- ADSL (adenylosuccinate lyase)
- ALDH1L1 (aldehyde dehydrogenase 1 family member L1)
- AOX1 (aldehyde oxidase 1)
- ARHGAP19 (Rho GTPase activating protein 19)
- ARHGAP22 (Rho GTPase activating protein 22)
- ARIH1 (ariadne RBR E3 ubiquitin protein ligase 1)
- ATP6V0A1 (ATPase H+ transporting V0 subunit a1)
- ATP6V0A2 (ATPase H+ transporting V0 subunit a2)
- ATP6V0E1 (ATPase H+ transporting V0 subunit e1)
- BAG3 (BAG cochaperone 3)
- BCL7C (BAF chromatin remodeling complex subunit BCL7C)
- BRD3OS (BRD3 opposite strand)
- C1QA (complement C1q A chain)
- C1QB (complement C1q B chain)
- C2CD5 (C2 calcium dependent domain containing 5)
- CA3 (carbonic anhydrase 3)
- CAPRIN1 (cell cycle associated protein 1)
- CCDC30 (coiled-coil domain containing 30)
- CCKAR (cholecystokinin A receptor)
- CCND2 (cyclin D2)
- CEP76 (centrosomal protein 76)
- CPD (carboxypeptidase D)
- CPSF4 (cleavage and polyadenylation specific factor 4)
- CRBN (cereblon)
- CXCR4 (C-X-C motif chemokine receptor 4)
- DBI (diazepam binding inhibitor, acyl-CoA binding protein)
- DLD (dihydrolipoamide dehydrogenase)
- DMWD (DM1 locus, WD repeat containing)
- DNMT1 (DNA methyltransferase 1)
- DPF2 (double PHD fingers 2)
- DSN1 (DSN1 component of MIS12 kinetochore complex)
- DTNA (dystrobrevin alpha)
- DUSP11 (dual specificity phosphatase 11)
- DYNC1LI2 (dynein cytoplasmic 1 light intermediate chain 2)
- EI24 (EI24 autophagy associated transmembrane protein)
- FAM182B (family with sequence similarity 182 member B)
- GABPB1 (GA binding protein transcription factor subunit beta 1)
- GFRA2 (GDNF family receptor alpha 2)
- GGCX (gamma-glutamyl carboxylase)
- GNAI1 (G protein subunit alpha i1)
- GNL3L (G protein nucleolar 3 like)
- GNRHR (gonadotropin releasing hormone receptor)
- GRK6 (G protein-coupled receptor kinase 6)
- H2BC4 (H2B clustered histone 4)
- HAVCR1 (hepatitis A virus cellular receptor 1)
- HNRNPH2 (heterogeneous nuclear ribonucleoprotein H2)
- HTR5A (5-hydroxytryptamine receptor 5A)
- HUS1 (HUS1 checkpoint clamp component)
- IFNA2 (interferon alpha 2)
- IGF1R (insulin like growth factor 1 receptor)
- IL16 (interleukin 16)
- IL6ST (interleukin 6 cytokine family signal transducer)
- IMPG1 (interphotoreceptor matrix proteoglycan 1)
- INF2 (inverted formin 2)
- INO80B (INO80 complex subunit B)
- INTS9 (integrator complex subunit 9)
- IPO7 (importin 7)
- IQGAP1 (IQ motif containing GTPase activating protein 1)
- ITGA2 (integrin subunit alpha 2)
- ITGA4 (integrin subunit alpha 4)
- ITGB1BP1 (integrin subunit beta 1 binding protein 1)
- KAZN (kazrin, periplakin interacting protein)
- KCNK5 (potassium two pore domain channel subfamily K member 5)
- KCTD14 (potassium channel tetramerization domain containing 14)
- KDELR2 (KDEL endoplasmic reticulum protein retention receptor 2)
- KLHL9 (kelch like family member 9)
- KNG1 (kininogen 1)
- KRT5 (keratin 5)
- LOC100508797
- LOXL2 (lysyl oxidase like 2)
- LRPAP1 (LDL receptor related protein associated protein 1)
- LSM14A (LSM14A mRNA processing body assembly factor)
- LTBR (lymphotoxin beta receptor)
- LY75 (lymphocyte antigen 75)
- MAB21L1 (mab-21 like 1)
- MAN2B1 (mannosidase alpha class 2B member 1)
- MAPK1IP1L (mitogen-activated protein kinase 1 interacting protein 1 like)
- MARS1 (methionyl-tRNA synthetase 1)
- MYCBP2 (MYC binding protein 2)
- NCR1 (natural cytotoxicity triggering receptor 1)
- NEU2 (neuraminidase 2)
- NFYA (nuclear transcription factor Y subunit alpha)
- NPAS2 (neuronal PAS domain protein 2)
- NPRL3 (NPR3 like, GATOR1 complex subunit)
- NSDHL (NAD(P) dependent 3-beta-hydroxysteroid dehydrogenase NSDHL)
- ORC1 (origin recognition complex subunit 1)
- PCBD1 (pterin-4 alpha-carbinolamine dehydratase 1)
- PEBP1 (phosphatidylethanolamine binding protein 1)
- PGAM1 (phosphoglycerate mutase 1)
- PHC1 (polyhomeotic homolog 1)
- PHKA1 (phosphorylase kinase regulatory subunit alpha 1)
- PIN1P1 (peptidylprolyl cis/trans isomerase, NIMA-interacting 1 pseudogene 1)
- PLCE1 (phospholipase C epsilon 1)
- PNP (purine nucleoside phosphorylase)
- POLR2I (RNA polymerase II subunit I)
- POU4F2 (POU class 4 homeobox 2)
- PPP1R14B (protein phosphatase 1 regulatory inhibitor subunit 14B)
- PPP2R5D (protein phosphatase 2 regulatory subunit B'delta)
- PRKX (protein kinase cAMP-dependent X-linked catalytic subunit)
- PRNP (prion protein (Kanno blood group))
- PRPF18 (pre-mRNA processing factor 18)
- PTPN21 (protein tyrosine phosphatase non-receptor type 21)
- PTPRC (protein tyrosine phosphatase receptor type C)
- RAD50 (RAD50 double strand break repair protein)
- RB1 (RB transcriptional corepressor 1)
- RBM48 (RNA binding motif protein 48)
- RBPMS (RNA binding protein, mRNA processing factor)
- RFC5 (replication factor C subunit 5)
- RGS9 (regulator of G protein signaling 9)
- RPL23AP7 (ribosomal protein L23a pseudogene 7)
- RPS6KB1 (ribosomal protein S6 kinase B1)
- SFRP1 (secreted frizzled related protein 1)
- SMC4 (structural maintenance of chromosomes 4)
- SOS2 (SOS Ras/Rho guanine nucleotide exchange factor 2)
- SRCAP (Snf2 related CREBBP activator protein)
- TAF1A (TATA-box binding protein associated factor, RNA polymerase I subunit A)
- TAF6 (TATA-box binding protein associated factor 6)
- TALDO1 (transaldolase 1)
- TANC2 (tetratricopeptide repeat, ankyrin repeat and coiled-coil containing 2)
- TCTN1 (tectonic family member 1)
- TGFB3 (transforming growth factor beta 3)
- TIMP3 (TIMP metallopeptidase inhibitor 3)
- TJAP1 (tight junction associated protein 1)
- TNFAIP8 (TNF alpha induced protein 8)
- TRPM3 (transient receptor potential cation channel subfamily M member 3)
- TXNRD1 (thioredoxin reductase 1)
- WASHC3 (WASH complex subunit 3)
- WSB1 (WD repeat and SOCS box containing 1)
- YME1L1 (YME1 like 1 ATPase)
- ZBTB24 (zinc finger and BTB domain containing 24)
- ZKSCAN4 (zinc finger with KRAB and SCAN domains 4)
- ZWILCH (zwilch kinetochore protein)

Down-regulated or lower (55):
- ADCK2 (aarF domain containing kinase 2)
- ADCY2 (adenylate cyclase 2)
- AMPD2 (adenosine monophosphate deaminase 2)
- ANK1 (ankyrin 1)
- ANKRD12 (ankyrin repeat domain 12)
- APOL5 (apolipoprotein L5)
- ARL2BP (ARF like GTPase 2 binding protein)
- ASAP3 (ArfGAP with SH3 domain, ankyrin repeat and PH domain 3)
- ASGR2 (asialoglycoprotein receptor 2)
- ATG3 (autophagy related 3)
- ATP6V1E1 (ATPase H+ transporting V1 subunit E1)
- BABAM2 (BRISC and BRCA1 A complex member 2)
- BACE1 (beta-secretase 1)
- BAHCC1 (BAH domain and coiled-coil containing 1)
- BEX4 (brain expressed X-linked 4)
- BHLHE40 (basic helix-loop-helix family member e40)
- BMP15 (bone morphogenetic protein 15)
- BRCA2 (BRCA2 DNA repair associated)
- CACNB1 (calcium voltage-gated channel auxiliary subunit beta 1)
- CASKIN2 (CASK interacting protein 2)
- CBFA2T2 (CBFA2/RUNX1 partner transcriptional co-repressor 2)
- CBLB (Cbl proto-oncogene B)
- CD81 (CD81 molecule)
- CDH4 (cadherin 4)
- CEP135 (centrosomal protein 135)
- CEP83 (centrosomal protein 83)
- CIB2 (calcium and integrin binding family member 2)
- CIZ1 (CDKN1A interacting zinc finger protein 1)
- CLN3 (CLN3 lysosomal/endosomal transmembrane protein, battenin)
- CLTA (clathrin light chain A)
- CNOT4 (CCR4-NOT transcription complex subunit 4)
- CPS1 (carbamoyl-phosphate synthase 1)
- CPS1-IT1 (CPS1 intronic transcript 1)
- CRB1 (crumbs cell polarity complex component 1)
- DDX19A (DEAD-box helicase 19A)
- DRD1 (dopamine receptor D1)
- EHD1 (EH domain containing 1)
- EHMT1 (euchromatic histone lysine methyltransferase 1)
- EP300 (EP300 lysine acetyltransferase)
- ESRP2 (epithelial splicing regulatory protein 2)
- FBLN1 (fibulin 1)
- FOS (Fos proto-oncogene, AP-1 transcription factor subunit)
- GATA3 (GATA binding protein 3)
- GNA15 (G protein subunit alpha 15)
- GOLGB1 (golgin B1)
- HIPK3 (homeodomain interacting protein kinase 3)
- IGFBP1 (insulin like growth factor binding protein 1)
- MISP (mitotic spindle positioning)
- PPP1R17 (protein phosphatase 1 regulatory subunit 17)
- RAB27A (RAB27A, member RAS oncogene family)
- RASGRF1 (Ras protein specific guanine nucleotide releasing factor 1)
- RFNG (RFNG O-fucosylpeptide 3-beta-N-acetylglucosaminyltransferase)
- SNAP25 (synaptosome associated protein 25)
- ZNF862 (zinc finger protein 862)
- ZSCAN12 (zinc finger and SCAN domain containing 12)

Set: CPC004 HCC515 24H-hypericin-10.0
